Organism: Mus musculus
Source: Enrichr library RNAseq Automatic GEO Signatures Mouse
Set type: genes differentially expressed between conditions of a GEO RNA-seq study

Up-regulated or higher (250):
2210418O10Rik, Abcc8, Abcg4, Acot11, Acss2, Actl6b, Adcy1, Adcyap1r1, Adgra1, Adra1a, Adra2c, Agt, AI593442, Arhgap21, Arpp21, Atp1a3, Atp2b2, Atp2b3, Atp9a, Baiap3, Begain, Bicdl1, Brsk2, C1qtnf4, Ca10,
Cacna1i, Cacnb2, Caly, Cap2, Ccbe1, Ccdc3, Ccdc85a, Cd247, Cdh8, Cdk5r2, Cds1, Cend1, Chgb, Chst7, Ckmt1, Clec2l, Clmp, Cnih2, Cnnm1, Cplx1, Cpne6, Cracd, Crhr2, Cst3, Ctsf,
Cygb, Dbx2, Dio2, Dlgap3, Dlgap4, Dmtn, Dnajc6, Doc2b, Draxin, Drd5, Dync1i1, Egfr, Elavl4, Elfn1, Eno1b, Entpd6, Entrep2, Epha10, Fam163b, Fam167a, Fam43b, Fam81a, Fbll1, Fbxl16, Fjx1,
Fstl5, Rufy3, Gabbr2, Gabra2, Gabra5, Gabrb3, Gabrg1, Gabrg2, Gad1, Gad2, Galnt17, Gdap1, Gfra4, Gjb6, Gjd2, Glra2, Glycam1, Gm11868, Gm14403, Gm5855, Golga7b, Gpr153, Gpr158, Gpr162, Gpr165,
Gpr22, Gpr26, Gpr61, Gpr75, Gria1, Grin1, Grin2a, Grin2b, Grin2c, Grm4, Grm7, Gstm1, Gucy2g, H13, Hecw1, Htr2c, Htr6, Htr7, Hydin, Ifitm10, Ina, Insyn1, Jakmip1, Jakmip3, Jph3,
Kcnc1, Kcnc4, Kcnd3, Kcnip2, Kcnj16, Kcnk1, Kcnq2, Kcns2, Kcnt1, Kif5c, Kitl, Lfng, Lgi1, Lhx2, Lingo1, Lrp3, Lrrc55, Maneal, Meis3, Mrto4-ps2, Napb, Ndrg4, Nefh, Nefl, Nefm,
Ngef, Nkd1, Npy5r, Nrip3, Nrxn2, Nsg2, Odad1, Olfm1, Pak6, Pcp4, Pcsk1, Pcsk2, Peg3, Penk, Pierce1, Pitpnm1, Pnoc, Ppfia3, Ppp2r2c, Prkar1b, Prmt8, Psd2, Ptgs2, Rab3a, Rab3c,
Rab6b, Rasl10b, Rbfox1, Rbfox3, Rell2, Rimbp2, Rims4, Rnf112, Snurf, Rph3a, Rpl34-ps1, S1pr5, Scn5a, Scrt2, Sel1l3, Sez6l, Sez6l2, Sgsm1, Shank1, Slc12a5, Slc1a2, Slc24a2, Slc24a3, Slc27a2, Slc32a1,
Slc35f3, Slc39a12, Slc45a1, Slc7a10, Smpd3, Snap25, Snap91, Snhg11, Snph, Snrpn, Sowaha, Sox9, Sphkap, Spock1, Sptbn2, Ss18l1, St8sia3, Strbp, Stxbp1, Sult4a1, Svop, Syp, Syt1, Syt13, Syt5,
Tagln3, Tekt4, Tekt5, Thy1, Tlcd3b, Tmem130, Tmem151a, Tmem215, TMEM28, Tmem44, Tmem47, Trhde, Unc13a, Unc13c, Unc5d, Usp29, Vsnl1, Vstm2a, Vstm2l, Vstm5, Wscd2, Xkr4, Zfp804a, Zhx3, Zmat4

Down-regulated or lower (250):
Pycr2, Galnt12, Clca3a2, Adam17, Itgb4, Erbb3, Rnf19a, BC026585, Akr1b1, Syngr2, Lrrc8d, Prr5l, Tfeb, Tfap2a, Fetub, Tmem123, Hilpda, Pnpla3, Chrne, C4b, Gale, Col3a1, Rarg, Cnmd, AIM1,
Wasf2, Samm50, Sec16b, Pkd1l1, Atp6v0e, Anp32b, Phlda3, Pmel, Ndrg1, Ctsk, Slc26a2, Capn6, C1qtnf6, Gxylt1, Shisa2, Cer1, Matn2, Igfbp7, Oc90, Dip2b, Efna1, Acap1, Tspan14, Copz1, Stard13,
Klk8, Atp10b, Ugt1a6a, Ndufb9, Arpc1b, Arfgap3, Dmrta1, Cald1, CAAA01147332.1, Ankrd23, Etfb, Lbr, Grm6, Cdc20, Rhbdf2, Bricd5, Gm29127, Dera, Ccnd3, Wnt6, Kpna2rt, Dct, Sytl2, Fos, Scrib,
Sema4c, Serpinb1a, Emilin1, Chrac1, Ceacam1, Tle1, Mpzl1, Tmem40, Dhh, Dazap2, Tspan4, Col9a1, Kif19a, Serpinh1, Spata13, Slc25a10, Poldip3, Tmem63a, 1110038F14Rik, Tmem117, Myo5b, Impa2, Emp1, Sema3g, Cd2ap,
Xrcc5, Xrcc6, Sdc1, Erbb2, Klhl30, Lbh, Frmd6, Emp3, Itih6, Tnfrsf11b, Smok3c, Foxd3, Vwf, Mgp, Pi4k2b, Uaca, Puf60, Ier3, Gm6344, Kcnk5, Col16a1, Map7d3, Ammecr1, Egflam, Vamp3,
Atp8b1, Mcub, Lamc1, Nr4a1, Eno1, Rassf10, Clca3a1, Col11a1, Sft2d2, Cdca7l, Phldb3, Angpt2, Ptbp3, Epb41l4b, Thsd4, Cyp3a13, Amd2, Alad, Polh, Bin3, Melk, Lhfpl2, GM20726, Chadl, Ncaph2,
Plpp2, Sec61b, Nid2, Hs3st3b1, Esyt1, Anpep, Krcc1, Atf1, Ezh2, Arpc1a, Ahnak2, Apobec1, Ptgr1, Rara, Sdk2, Tie1, Slc1a5, Sox10, Tbxa2r, Tuba1b, Adamts12, Clca2, Cdsn, Klk13, Col4a6,
Hdac1, Wnk4, Prss35, Pacsin2, Mmp28, Hey2, Tnfaip2, Cox14, Smok3b, Col5a2, Fam178b, Fmnl3, Mpz, Becn1, Ybx3, Fhdc1, Podxl, Mcm3, Col20a1, Ptpn21, Aldh9a1, Shroom4, Phf5a, Vwa1, P2ry2,
Myo10, Kif26a, Dusp9, Irak4, Bfsp2, Elovl1, Mcam, Twist1, Stard8, Gsx2, Anks1, Plod1, Ldlrap1, Atp5mc2, Cmtm5, Syne3, Tamalin, Adamtsl1, Fxyd3, Ddit3, Ntn5, Dock7, Fkbp11, Taldo1, Fxyd5,
Hmga1, Pxn, Acad10, Tdrd5, Hspg2, Fbxo7, Egfl8, Med30, Gal3st1, Cdk2, Josd2, Cnksr3, Foxp4, Tmprss3, Fbxo32, Nek2, Tnfaip3, Dgka, Postn, Itgb3bp, Lpar2, Col15a1, Has2, Mgam, Plxnd1

Set: Nestin-Creert2 Ng2-Creertm Synapsin-Cre Tumors GSE117258 2
Study: GSE117258
